Gene list: A549 PF-3845 10UM 24H
Species: Homo sapiens
Database: Enrichr library Sciplex Drug Perturbation Signatures 2025
Set type: genes differentially expressed after treatment with a drug or compound
Resource: https://jaspar.elixir.no/

Up-regulated or higher (500):
RAB10, DDB2, SET, PDE1A, ESPL1, IPO9, ST7L, TKT, E2F3, MYO18A, EIF4E, KLHL22, RPL7A, EPN2, STRN4, P3H4, EEA1, CBX5, VAV2, MARK2, POLR2L, CDK13, FOXN2, FKBP5, MRPL12,
NVL, FSD1L, GABRB3, MIB1, GCLC, HECW1, GPATCH2L, CAND1, TRAP1, POLR3K, KSR1, USP24, MAPRE1, SCD, DLG5, UBQLN1, NUFIP2, SLC2A1, GAPDH, KMT2C, NUP214, GPHN, ANXA2, IQCJ-SCHIP1, HSPH1,
DENR, TOM1L2, RPL18A, RPS2, CCDC138, AHI1, BAZ2A, ALDH3A1, EPN1, PBX3, ABLIM1, DNAJA1, DPYSL2, INPP4B, SNRPB, MKI67, NF1, S100A4, RIC1, GTF3C1, LGR4, NUP155, GIPC1, PDSS1, GGNBP2,
SBNO1, TPI1, MED13L, ZNF438, ZNF652, GOLGA1, ROBO1, GPBP1L1, RBFOX2, BBX, EIF3A, RBBP7, FAM120A, RPL23A, IGF2BP1, TULP3, COPA, IRF2BP2, SMYD4, HELZ, FAM168A, ATXN10, RCAN2, DUSP4, CDK6,
DDX18, GGCX, TRAF3, BRCA1, MYBBP1A, PACSIN2, TTC7A, KATNBL1, SFSWAP, PRR12, RPS24, CCDC77, TFDP2, DOCK1, ANKLE2, AURKB, SDC1, SELENOI, LUC7L3, ZFP91, EIF5AL1, PSMC4, TPX2, RAB8B, RTTN,
NUP98, WDR62, FARS2, KIF21A, GNPNAT1, RNF121, KNL1, ATAD2, KRT18, TMEM245, RPS8, PLEC, RNF10, PCLAF, L3MBTL2, ABCC2, BSG, ZFR, PPP1CA, BMS1, PCSK6, DCAF7, PPARD, TNPO2, DPP9,
GSTP1, BRD2, GIGYF2, KPNB1, ZNF84, SRGAP2, RPS29, AMBRA1, MED12, PTPN2, KMT2E, RHBDD1, BTBD9, DOCK11, DROSHA, NUP153, MLEC, NUDT9, HDLBP, DYNC1H1, CHST3, IRF2BPL, NARS2, SERPINB1, BAZ1B,
STARD7, CLIP1, ALDH18A1, TOMM20, DENND5B, CTBP2, MAP3K20, ACACB, PHGDH, PRPF8, KRT8, GLE1, UBTF, ABTB3, PLEKHM3, EPB41L1, XPR1, CDC42EP4, SH2D4A, MCM4, PBRM1, CENPP, ZSWIM6, RPLP2, B4GALT5,
RBBP5, TLN1, TSC2, CCND1, HDGF, EIF1, PTMA, ERCC6L2, UBL4A, IL6ST, PAWR, CDHR3, WASF2, GLCE, PIGU, CAMKMT, KAT6A, SEC14L1, MINDY2, LIN9, DSPP, STAU1, WNK1, KRT81, VPS72,
H4C3, KDM2A, PTGES3, ABCB7, SBF2, OLA1, SPPL3, HELB, LEMD2, NAP1L1, FBXO36, CENPE, WDFY3, SLC71A2, RAP1GDS1, SMARCA4, CPNE8, TK1, PHIP, LIMCH1, SPAST, CTR9, WWOX, VAMP2, ACLY,
MEGF9, GLYR1, CSE1L, INO80D, PHB1, PTP4A2, COX6A1, GTF2H3, HNRNPD, AHNAK2, MSH2, RPL3, NUMB, GTSE1, RABL3, KIAA0753, PSMD11, TM2D1, ATG7, NUDT5, CHSY1, PDGFD, ATP5PD, TIMP1, RTN4,
INVS, SLF1, DOCK5, NFATC2IP, SACS, ATG10, DCLK2, GINS1, UNC45A, PIAS1, DST, LMNB1, RPSA, UBE2M, ZC3H13, XIAP, XRCC6, FANCI, ABCC1, BRIP1, CPLX2, ACTN4, WNT7B, SLC19A1, ASPH,
SRGAP1, MAP4, AKAP10, RPL38, TENM3, RBMX, LONP2, UBE3D, KRT7, NUP62, ATP2C1, ATG14, MLLT3, L2HGDH, SENP6, NT5C2, TUFM, PCYOX1, CCDC88A, ARIH1, ACTN1, RAD23B, RNF217, DDX55, NHS,
ZBTB20, ZNF654, MAP3K5, ROCK1, TOP2A, RPS19, SUMF2, CACUL1, TAF6L, VPS35L, MSL2, USP47, DDX17, TXNRD1, SEC16A, TFRC, LNPEP, KDELR1, GRIN2B, PITPNM2, HSPA9, POTEF, POLD3, URI1, H1-10,
TRAPPC10, HDAC4, N4BP2, ARHGAP35, POLE, RNPEP, EIF4G2, RPL8, PIR, WWTR1, PRR11, TBC1D5, SNRPB2, PSMD14, MYO1B, SSH2, TFAP2A, ARAP3, TMCC1, TGFBRAP1, SETX, PI4KB, FNDC3B, CHMP2A, GTF2F2,
TXN2, S100A10, PBX1, AAK1, APOOL, RDX, AFAP1, ASPM, CLU, MGME1, RPL4, CFL2, RPS5, TSKU, RPL13A, KATNIP, CNOT4, KTN1, TMEM184B, INTS6, SSBP1, VPS41, LOC112694756, RPL27A, PRRC2C,
EMC10, IP6K2, TUBB, TMED10, KIF3B, CCDC150, PCNX2, GPHRA, AGO2, KIFC3, ALDH3A2, LTA4H, PAICS, MYO1E, SIL1, SLCO3A1, COX7A2L, UBA1, CHCHD6, RAB27B, CLTC, BZW2, MAVS, RTN3, MYL6,
CERS6, MELK, PTGES2, CENPK, NBEA, MEIS2, KPNA6, CDKL5, CHCHD3, FLNA, HSD17B11, FTO, USP14, CYTH3, TBC1D22A, C2CD3, BUD31, PDE4D, CD2AP, BIRC6, AP3D1, SAMD1, USP22, MYO9A, CEP128,
DIAPH3, KIF5B, SLC25A1, CCDC14, DIS3L2, MARCHF6, FANCC, EEF2, NPRL3, TAF2, SYNE2, LMNA, PDE4B, RAD51B, CEP55, RECQL, LMF2, FAU, SAMD8, VTI1A, ACBD3, ATXN2, PRC1, EIF4G1, HSPA5,
NAA35, UQCRFS1, ANXA11, MAP3K13, EPDR1, COX4I1, CHEK2, INO80, TGFBR3, PTBP1, NOLC1, STARD3NL, KIAA1671, TMEM161B, EIF2S3, SCAPER, IL17RA, ETFB, COQ8A, PLIN4, HSP90AA1, TMOD3, ANKRD11, VKORC1L1, FCHSD2

Down-regulated or lower (500):
AACS, AARS1, ABCC3, ABCC4, ABL2, ABTB2, ACBD6, ACER3, ACOX1, ACSL3, ACTR3, ACYP2, ADGRA3, AFF1, AGAP1, AHCYL2, AHNAK, AKAP13, AKR1C1, AKR1C3, AMOTL1, ANAPC5, ANK3, ANKIB1, ANKRD26,
AP1S3, APP, ARFGEF1, ARFGEF2, ARHGAP18, ARHGAP21, ARHGAP26, ARHGAP5, ARHGEF28, ARID1B, ARID2, ARL15, ARL4C, ASAP1, ASH1L, ASXL2, ATAD2B, ATF7IP2, ATG13, ATG4B, ATG5, ATL2, ATP1B1, ATP2A2, ATP6V0E1,
ATP6V1A, ATP9A, ATP9B, ATRN, AUTS2, BAIAP2L1, BCAS3, BCL2L1, BICC1, BLZF1, BMPR1A, BMPR1B, BMPR2, BOD1L1, CA12, CACNA1D, CACNA2D1, CADM2, CALD1, CAMK2D, CAPZA1, CARNMT1, CCDC47, CCDC57, CCDC91,
CCNY, CCT2, CDC42BPA, CDC42BPB, CDK5RAP1, CEACAM6, CELF1, CEMIP2, CEP112, CEP170, CFH, CHD6, CHD9, CLASP2, CLINT1, CLIP2, CLOCK, CLPTM1, CLSTN1, CMIP, CNKSR2, CNKSR3, CNOT1, CNOT6L, CNTN1,
CNTNAP3B, COBLL1, COL4A4, COL5A2, COP1, COPB1, COX8A, CPLANE1, CRADD, CREM, CSRP1, CST3, CSTPP1, CTC1, CTDSPL, CTNNA1, CUL1, CUX1, CYRIB, CYSTM1, DAPK1, DCAF6, DCDC2, DDX52, DENND4C,
DIAPH2, DIP2B, DIS3L, DMXL2, DNAJB6, DNM1, DNM3, DOCK3, DRC8, DTNB, EEF1B2, EEF1D, EHBP1, ELOC, EMC3, EML4, ENOSF1, EP300, EPC1, EPS8, ERC1, ERC2, ERMP1, ERRFI1, ETNK1,
EZR, FADS2, FAF2, FAM107B, FAM120B, FAM13B, FAM177A1, FAM222B, FBXL17, FBXL20, FBXO17, FBXW7, FCGBP, FCHO2, FGA, FGB, FGD4, FGFR1, FHIT, FMNL2, FN1, FOXK1, FOXP1, FUT8, G3BP1,
GALK2, GALNT1, GALNT15, GBE1, GDE1, GEN1, GFPT1, GLG1, GNB1, GOLGA4, GOLM1, GPATCH8, GPCPD1, GPR39, GRB2, GRID1, GSPT1, GSR, H3-3B, HAVCR1, HECTD4, HELLS, HIF1A, HIP1, HLA-E,
HM13, HMBOX1, HNRNPC, HNRNPH1, HNRNPU, HSPA4, IARS2, IFT81, IGF1R, IKBIP, IMMT, INPP4A, INSR, ITCH, ITGB5, ITM2C, JARID2, JUP, KANK1, KANSL1, KANSL3, KCNT2, KCTD13, KDM5B, KHDRBS1,
KIAA1958, KIF13B, KMT5B, LAMC1, LARP4B, LCLAT1, LDLR, LGALS12, LLGL2, LPGAT1, LPP, LRCH3, LRMDA, LRP1B, LRPPRC, LRRFIP1, LRRK2, LUC7L, LYPLA1, MAML2, MAP1B, MAP4K3, MAPK8, MARK3, MBNL1,
MCU, MDM2, MED14, METTL16, MGAT5, MGST3, MICAL2, MIPOL1, MLPH, MPG, MRE11, MRNIP, MTCL2, MTDH, MTUS1, MUC5B, MYDGF, MYO10, MYO1D, NACC1, NBEAL1, NCEH1, NCKAP1, NCOA1, NCOA2,
NCOA3, NCOR1, NEDD4, NEO1, NFAT5, NFE2L2, NFIA, NIPSNAP2, NPEPPS, NPLOC4, NR6A1, NRCAM, NRG1, NSD3, NTN4, NTRK3, OPHN1, OSBPL9, PABPC1, PACS1, PAIP2, PAPPA, PATJ, PCED1B, PCSK5,
PDE10A, PDE8A, PDLIM5, PDPR, PDZD8, PER2, PHC3, PHF3, PI4KA, PIGB, PLAA, PLCB1, PLCB4, PLD3, PLEKHA7, PLOD2, POLR1A, POM121C, PON3, PPA2, PPM1G, PPM1H, PPP1R9A, PPP2R5C, PPP2R5E,
PPP3CA, PPP4R1, PPP6R2, PRDX1, PRKAG2, PRKCSH, PRR14L, PRSS23, PSME3IP1, PTGS2, PTPRK, PUM3, RAB11FIP2, RAB1A, RAB3GAP2, RACK1, RALGAPA2, RALGAPB, RANBP10, RAP1B, RAP1GAP2, RAPH1, RASAL2, RASSF3, RB1CC1,
RBFOX3, RBM25, RDH10, REEP3, RELCH, REPS1, RERE, RESF1, RFWD3, RFX7, RHPN2, RICTOR, RIN2, RIOK3, RNASE1, RNF130, RNF138, RNF149, RNF213, RNF38, RO60, RORA, RPH3AL, RPL11, RPL15,
RPL30, RPL35, RPS15A, RPS17, RPS3, RPTOR, RRAS2, SAE1, SCAF8, SDK1, SEC23IP, SEL1L3, SERINC5, SERPINA2, SETBP1, SH3D19, SH3GLB1, SHTN1, SIPA1L3, SLC12A2, SLC17A5, SLC20A1, SLC22A23, SLC22A3, SLC25A21,
SLC35F3, SLC35F5, SLC4A4, SLC4A7, SLC7A11, SLC7A5, SLMAP, SLTM, SMAD2, SMAD3, SMYD2, SND1, SOAT1, SOS1, SP3, SPNS1, SPTAN1, SPTLC2, SREBF2, SRPK2, SSU72, ST3GAL3, ST6GAL2, STAT3, STIM1,
STK24, SVIL, SYCP2, TACC2, TAOK1, TBC1D8, TBCD, TBL1X, TBX18, TCF12, TCF25, TCP11L1, TEAD1, TET3, TFPI, TGFBI, TGFBR2, THRB, THSD4, THSD7A, TLE1, TM4SF20, TM9SF4, TMBIM6, TMEM117,
TMEM135, TMEM156, TMEM87A, TNFRSF10B, TNFSF15, TNPO3, TNRC6A, TNRC6B, TNS3, TOR1AIP2, TP63, TPM4, TRAPPC9, TRIM33, TRIO, TRPC4AP, TSG101, TSPAN4, TTC19, TTC28, UBE2R2, UBE4A, UBTD2, UBXN4, UGDH,
UQCC1, USP36, USP54, USPL1, VEZT, VIM, VMP1, VPS13C, WAC, WWC2, YAP1, YARS1, YBX3, YIPF6, ZBTB7A, ZFAND3, ZFYVE9, ZHX2, ZMYM2, ZNF280C, ZNF331, ZNF500, ZNF609, ZNF638, ZNRF3
